Organism: Homo sapiens
Source: Enrichr library LINCS L1000 Chem Pert Consensus Sigs
Set type: genes differentially expressed after treatment with a drug or compound
Resource: https://maayanlab.cloud/sigcom-lincs/#/Download

Up-regulated or higher (247):
DEPTOR, PITPNA, FLNA, NDP, GREB1, FOXA1, MLPH, REG3A, TFF3, SQLE, DEGS1, MB, HOXB2, SLC2A3, DES, DEFA5, MAP4K4, VCAN, FMOD, FASN, NOVA1, MATN2, SLC39A6, ACLY, NOTCH2,
KLHDC2, NEU1, SPON1, WNT4, TFPI, ST3GAL1, MMD, RPRD2, CRABP2, NAV2, DPP4, DACH1, CENPE, TM7SF2, PDGFRA, OSR2, CYP51A1, CCDC69, CARMIL1, NCOA3, STC1, FAM174B, AKR1B10, HMG20B, REG1B,
PPL, BTG2, SCNN1A, REG1A, CASK, LPCAT1, SERPINB4, TGM2, ESR1, ANKRD10, BIN1, AMMECR1, PSD3, MARCKS, TM4SF20, CHD8, S100A10, ATP2B4, KIF3B, AGR2, GDF15, GCNT3, POR, PAFAH1B1, FDFT1,
STXBP1, OLFM4, NPC1, CRK, WNT5A, CD63, SMPDL3A, SLC24A3, BASP1, RAP1GAP, LSS, SPRR1B, IGFBP6, MAF, DSP, NSDHL, KIF20A, NHERF1, CDC42, JUND, NRIP1, COL14A1, IGFBP2, HMGB3, KAT6A,
FBXL7, CELSR1, AHNAK, CFD, ATP6AP1, CDC25B, IDI1, TBL1X, SVEP1, CEACAM5, PDZRN3, GALNT6, SPINK4, OSBPL10, LGR4, SLC16A6, COMP, GSTA4, G6PD, ATP9A, SFRP4, AHNAK2, PNMA1, CDS1, SI,
SC5D, COL4A5, PMP22, PLEKHA5, SPDEF, FAM50A, GATA3, SEMA3C, CPA3, EPHX1, MPPED2, SERPINB3, EMP3, GAS1, DCLK1, GTF3C1, TOX3, PTCH1, CYP1B1, MSMO1, TFF1, LRIG1, COLEC12, PVALB, RTL8C,
UNC13B, IL1R1, SETBP1, FAM110B, THBS4, SCD, PITPNC1, IDH1, CERS4, PPP2R5A, APOD, MEOX2, AKR1C2, DPY19L1, ABCA8, NCOA2, GOLM1, UCP2, HOPX, ACKR3, NTS, NR2F1, EZR, DHCR24, DUSP4,
SELENOP, AR, ARHGEF4, ACKR1, HMGCS1, ZNF611, APOA1, BAG3, HMGCR, ESYT1, INSIG1, MAN2A1, ZMIZ1, MGP, C2CD5, NRP1, CLCA2, DLG5, HNRNPH2, MYO6, CEACAM6, KCND3, ZFP36L1, AQP3, HOXC6,
DCHS1, USP3, ELOVL6, FGFBP1, HPGD, SLC75A1, PARP2, KLK11, ABCC3, PIAS3, TRPS1, NBEA, RESF1, ANG, PDGFD, GABRE, MAFB, DEFA6, TNC, PIP4K2A, TMEM187, OS9, ALDH1A1, REEP1, TBC1D9,
PBX1, ARHGEF3, SOX4, TM4SF1, ATP2B1, DCPH1, TCN1, ISLR, FCGBP, LRP10, LDLR, PCSK5, TMSB15A, GPATCH8, RABEP2, FGG, GNG11, RUFY3, IRS1, CRIP1, AKR1C1, RBPMS

Down-regulated or lower (246):
ACADM, ACAT1, ACP1, ACTA2, ACTN1, ADM, ADPRM, AGPAT5, AGTPBP1, AHCY, ALDH5A1, ANGPT1, ANXA1, ANXA3, APOBEC3G, ARNT2, ASS1, ATF3, B3GNT2, B4GALT6, BAG2, BDNF, BEX4, BIRC3, BPI,
BTG3, CA2, CADM1, CAPN3, CAV1, CCN2, CCP110, CCT4, CD58, CDC37L1, CDC42EP3, CEACAM8, CHPT1, CLIC5, CNN3, CRYAB, CTBS, CXCL10, CXCL11, CXCL13, CXCL9, CYCS, CYP4F3, DCK, DDX10,
DKK1, DLC1, DLX2, DMTF1, DNAJA3, DNAJC6, DNTT, DUS4L, DYNC1I1, EAF2, EBNA1BP2, EEF1E1, EFHD1, EIF1AY, EIF2S1, EIF5, EXOSC5, F2RL1, FABP5, FAM216A, FOSL1, FOXC1, FXN, FXYD3, FZD6,
G0S2, G3BP1, GADD45A, GADD45B, GATM, GBE1, GBP1, GCFC2, GCH1, GGH, GPI, GPN1, GPN3, GPX7, GRB7, GRPEL1, GSTO1, GUCY1A1, HBD, HDAC9, HERC5, HIGD1A, HSPA2, HSPD1, ID3,
IDH3A, IFI27, IFI44, IFI44L, IFIT1, IFIT2, IFIT3, IFIT5, IFRD1, IFRD2, IGLL1, IL13RA2, INHBA, IRF1, ISG15, ITM2C, IVNS1ABP, KDM5D, KRCC1, KRR1, KRT17, KRT23, KRT5, KRT7, LAMP3,
LGALS3BP, LTF, MAD2L1, MAGEA3, MAGEA6, MAK16, MAL, ME2, METTL5, MFAP3L, MICAL2, MICB, MMP9, MNAT1, MRPL17, MRPL42, MRPL57, MT1E, MT1F, MT1G, MT1H, MT1HL1, MT1M, MTIF2, MX1,
MYBPC1, NAMPT, NDUFAF4, NDUFB5, NMI, NOC3L, NOLC1, NOP16, OAS2, OXTR, PADI2, PAH, PAK1IP1, PAM16, PCNA, PCOLCE2, PDP1, PDSS1, PIP5K1B, PLA2G4C, PLPBP, PNO1, POLE3, POLR2I, POPDC3,
POSTN, PPIF, PREPL, PRIM2, PSMA5, PSMB9, PSTPIP2, PTP4A1, PUM3, PUS7, QDPR, RABGGTB, RCAN1, RCN2, RFC3, RFC5, RGS4, RIDA, RIOX2, RND3, RPA3, RPIA, RPP40, RPS4Y1, RRAGD,
RSAD2, RUVBL2, S100A2, S100P, SAMD4A, SAT1, SCG2, SCRG1, SEH1L, SGPP1, SH3YL1, SHC1, SLC16A1, SLC25A32, SLC39A14, SMURF2, SNAI2, SNAPC1, SNX10, SOD2, STAT1, TAF1A, TAGLN, TAP1, TESC,
TFRC, THY1, TIMM9, TMEM158, TMEM38B, TNFAIP6, TNFRSF12A, TPRKB, TRAP1, TRIM14, TRIM22, TRIP6, UCHL3, UCK2, VRK1, WDR12, WDR3, YRDC, ZFAND1, ZMYM2, ZNF22

Gene set: Mevastatin
